Set: AZD-3463
Species: Homo sapiens
Database: Enrichr library LINCS L1000 Chem Pert Consensus Sigs
Set type: genes differentially expressed after treatment with a drug or compound
Resource: https://maayanlab.cloud/sigcom-lincs/#/Download

Up-regulated or higher (243):
ABCC3, ABHD4, ACADVL, ADD3, ADGRG2, ADM, AKAP9, AKR1C1, AKR1C2, AKR1C3, ALDH1A1, ALDH2, ANG, ANKRD10, ANXA4, APOD, ARFIP2, ARG1, ARGLU1, ARID4B, ASCL1, AZGP1, BAZ2B, BET1, BNIP3L,
BRD8, BTG1, BUB1B, CA12, CALCOCO1, CALCOCO2, CAPN3, CASD1, CASP10, CBLB, CBX5, CCL20, CCN3, CD46, CDK5RAP3, CDKN1B, CDS2, CEACAM1, CEP57, CHI3L1, CIAO3, CITED1, CLCN7, CLK4, COL9A2,
CP, CPS1, CREBL2, CSGALNACT1, CUTA, CXCL5, CYP4F3, DBI, DDX17, DHRS1, DNAJC12, EIF1AY, EIF2AK1, EZH1, F5, FAM117A, FAM8A1, FAXDC2, FCGBP, FEM1B, FGA, FGB, FGG, FLOT1, FOXO4,
GGA1, GLA, GNG11, GOLGA8A, GOLPH3L, GPNMB, GPX2, GSAP, GSDMB, GSPT2, GTF3C2, HACL2, HBP1, HDAC6, HDAC9, HGSNAT, HOXC10, HOXC6, HPGD, HSD17B11, IGBP1, IGF2BP3, IKBKB, IL2RG, INSIG1,
IRF2, IRS1, IRS2, ITGA10, KDM3A, KDM5D, KEAP1, KHDC4, KIF13B, KLHDC2, KLHL24, KLHL9, KRT14, KYNU, LBH, LCN2, LEPROTL1, LONP2, LPAR6, LPGAT1, LUC7L3, MAGED1, MAPK8IP3, MARCKS, MGAM,
MICU1, MINK1, MMP7, MMP9, MNT, MUC5B, MZB1, NAV2, NCK1, NCOA2, NFKBIA, NOTCH2NLA, NPIPA1, NQO1, NR0B1, NRN1, NTS, NUMA1, OGT, OPHN1, ORAI3, PAN2, PBXIP1, PDCD4, PDZK1IP1,
PERP, PGGHG, PGRMC2, PHIP, PIK3IP1, PILRB, PNISR, PNMA2, PNN, PNPLA2, PNRC1, POLD4, POSTN, POU2AF1, PRG2, PRSS23, PRUNE2, PSRC1, PTGS2, QPCT, RAB5B, RABAC1, RAP1GAP, RBM8A, RDH5,
RERE, RETREG2, RFX5, RGL2, RNF103, RORA, RPS4Y1, RSRP1, RTN3, S100A12, S100P, SCGB1D2, SCGB2A2, SCN3A, SEC62, SEL1L, SELENBP1, SERPINB2, SGK1, SH3BGRL, SIRT1, SLC35E2B, SLC35G2, SLC38A2, SLC67A1,
SLC7A1, SLC7A7, SMAD7, SNCA, SOD2, SOD3, SORBS2, SOS2, SOX10, SPATA20, SPSB3, SQSTM1, ST6GAL1, STAT6, STEAP1, SYT17, TARDBP, TBC1D17, TCN1, TFF1, TMEM243, TMEM41B, TMEM50A, TNFRSF1A, TSKU,
TSPO, TUBB2B, UBQLN2, VAMP1, VAT1, VEGFA, WDR13, WDR45, WDTC1, WIPI1, YPEL5, ZBED1, ZBED5, ZC3H11A, ZHX2, ZNF580, ZNF638, ZSWIM8

Down-regulated or lower (248):
LOXL1, ZNF468, UBE2G2, BST2, PPIC, TSR1, CH25H, EPPK1, VAMP8, LRRC17, SET, SPINT2, ALDH1A3, PHLDA1, SH3BGR, MECOM, MCL1, MYBL2, PRMT1, GALNT3, CNDP2, ACTG2, PPID, NDC1, PNO1,
MRTO4, FOSL1, CDS1, RAE1, AK4, TCF21, ANOS1, NAV3, SLC20A1, CKB, TIMM8B, TLR4, LAPTM4B, AZIN1, CLU, CDC6, S100A9, UTP14A, TNFRSF12A, GPRC5A, PEA15, WWTR1, SELENOW, MMP19, ADAMTS1,
IGF1, EPCAM, CPVL, COTL1, COL14A1, LRPAP1, CD93, MRPL42, CYB5A, IRF8, FOSB, STAR, AGT, GALE, LYZ, KRT7, SRP72, YAP1, MS4A4A, CILP, JPT1, IDH2, FJX1, KRT19, CSTA,
CAP2, HIGD1A, GABPB1, AXL, MAP4K4, LAMP3, AQP4, OLFML1, WDR1, S100A2, SPARCL1, ISG15, SDC4, YRDC, WSB2, RIOX2, LMO4, WWC1, NUDC, IDH3A, KLF4, BAG3, SOAT1, EDNRA, AKAP12,
SOWAHC, LIMCH1, JUN, PDSS1, CORO1C, HOPX, HSPB8, IFI27, STK17A, CNN2, FHL2, GBP1, RPIA, PUDP, COL5A1, EGR2, PALLD, CTNNAL1, CFH, S100A10, BOP1, PCSK6, HOMER2, NOLC1, DUSP5,
IFITM3, VLDLR, PLK2, POLR2D, RGS4, PTGIS, EGR1, USP46, TNNC1, RAP1GDS1, CD36, ARPP19, CDH11, CSNK1A1, PCCB, FILIP1L, FAS, B3GALNT1, CCN1, SERPINE1, LMO2, ASAP1, LIMA1, PTGDS, DNAJA1,
MTERF3, ANXA3, NID1, CDC42, CST6, GLIPR1, SFN, PAICS, ESRP1, SOX9, ALDH1A2, MICAL2, TFDP1, HSPH1, HSPA4L, GSTM3, SRPX2, EGR3, THBD, RGS2, EZR, ACTB, HOMER1, ENOPH1, EPHA2,
HBEGF, THBS1, ZNF473, CCND3, FLNA, SMYD3, EEF1A2, SDC2, MAOB, ZW10, MAPKAPK3, MAPK1, P4HA2, EPB41L2, PLA2G2A, NEFH, ARPC5L, RBP1, CA2, RAB11FIP1, SERPINH1, ENC1, RER1, MYCBP, ACOT7,
DCTN4, PHACTR2, PDGFRA, PEG3, TUBB6, BAG2, NDN, ATF3, GJA1, C7, CHSY1, TDP1, FBLN1, ADCY7, MOCOS, CYP4B1, TFRC, MAPKAP1, CDH1, UBE2E3, F13A1, PMP22, ADAM19, PEX3, MLF1,
RPS6KA1, UCHL5, PARP1, C1QA, PHLDA2, TOMM34, RRAD, ODC1, SLPI, DHRS2, CAPZB, CSE1L, PGC, ADGRL2, NDNF, F3, SPATS2L, FXYD6, DES, ADIRF, RAB25, KAZN, PSAT1
